BRD-K94258680
Homo sapiens, Harmonizome dataset LINCS L1000 CMAP Chemical Perturbation Consensus Signatures

Set type: small molecule perturbation
Association: gene-small molecule associations by differential expression of gene following small molecule perturbation
Measurement: gene expression by L1000 assay

Increased expression (299):
ARHGAP28 UGGT1 DPP4 ROBO1 POU3F3 ASCC3 ACTN3 H2AP FGF18 ADAMTS8 SOCS7 HSDL2 DDX6 GABRG3 ABCB11 CCNE1 NUP88 BRDT TSSK1B ILRUN DCUN1D4 BRAP RBM22 ABCF3 CHRNA4
FUT1 LCN1 KLHL11 LAGE3 SYNGR4 TFPT EPHA7 PLEKHF1 GGPS1 TLL2 H2BC14 H1-5 CTAG2 NTN1 PSORS1C1 VAMP5 UROS GP9 APOC3 ONECUT2 IRGC TLX3 CRABP2 STK3 OTUD7B
FGFR4 SPANXD ZNF79 AGBL5 TSSK2 HTR1B INSL3 NAGA IFI35 SMPX CLPB LDHAL6B SAC3D1 LIFR WNT3 PCDHGA3 IRX5 SMPDL3B C22orf31 CCNK NUCB1 PRKAA1 WDR41 CDC14A MYLK3
ARPC4 GPR176 OXT IL18R1 TRAPPC8 NDUFS6 PRR15L RBMXL2 SLC25A31 GABRA3 SERINC3 DDX41 GFOD1 UFM1 TSN CD19 C6 MED13L NEUROG2 OSR2 CSRP3 TNP1 PMCHL1 ADRB2 CALM3
PDE7B SCN1B FOXD2 DAZL HTR3B CKM ATG3 SPAG6 MARCHF6 GBA1LP HOXB8 WNT11 LZTS1 AAMDC ATP6AP1 LRIT1 PRKACA RASSF8 IL4 PPP1R2C SERPINC1 FGF21 ABHD8 ECM1 TGM3
ASB4 RRBP1 SAP30L C8G MTSS2 HOXD12 CIT MCUR1 TEX28 MB F10 GLP2R VGLL3 RASIP1 PRM1 MTRR USP27X SBNO1 CD36 LFNG PDZD7 GSC2 HEXB LRRC3 CLU
SUPV3L1 PDHA2 SOAT2 OMP KITLG PCYT2 GSK3A TNFRSF1B INSL6 IGFBP2 MYL2 SNX6 HSD17B8 HSD17B3 NTRK1 TPSD1 NPPC TAPBP ADGRV1 FLAD1 GRIN2D NDUFA8 CASS4 GUCY1B2 MYH2
TNNC2 ASIP H2BC15 IRF3 CYP3A7 HRC SIGLEC6 LAMC3 CYP1A1 HOXC13 SLC4A3 VTN GBX2 FXYD7 MYH1 UBQLN3 SUSD4 GNRH2 NUP155 TEAD4 ACADL REPS2 KIAA0232 WNT4 CYP3A4
FAM3A LINC00588 ASCC2 DYNC1LI1 HSPB3 PRSS50 MAL COL13A1 SLC6A9 GADD45A C4BPB PRPS1L1 MAGEC3 H2AC6 SOX5 SERPIND1 HCCS PCOLCE VASH2 PACC1 TAF5 GID4 PCYT1A KCNK2 CSNK2B
EFNA2 ST8SIA2 CCNA1 DHRS3 JAM2 MMP10 FZD9 ARK2N TRIAP1 FNDC11 POU6F2 PRMT7 ANKRD36BP2 BTC ULBP1 DPM2 TBC1D17 PRM2 CA10 SLC25A28 CATSPERG HAND2 HIC1 FBXO24 RHOBTB1
PKNOX2 ALX4 MYL11 CFHR5 CCL16 TES LMAN2 PFDN6 MIA2 HSPB8 CCR3 UBE2Q1 ARR3 KLF15 PSMF1 CYB5R1 ZPR1 ABCB4 TBX5 HERC6 SOX30 HCFC2 CFAP46 ADGB ZBTB32
APOBEC2 NPVF SPI1 APOA1 NDOR1 IFITM2 CDC42EP4 QPRT LIM2 HROB GLRA2 ZNF41 SAR1A CBX2 ACTL7B S1PR2 P3H4 CCAR2 HERC5 VPS41 IFI44 ISL1 EEF1A2 F13B

Decreased expression (239):
MSRA ZNF426 TMEM63A DCAF7 CD28 MYO5C ADORA2B AK4 CCND1 DENND4C ZNF430 CEBPD EEF1AKMT3 RPP14 ASPH TCEAL9 AHCYL1 HAO2 SCAMP1 ITPR1 NUDT9 CCL13 GPHN GDE1 MLXIP
CSGALNACT1 SLA DHDDS GABRD ZKSCAN1 SLC12A3 ZNF107 TSPYL5 RNF170 NT5C2 TUT4 ABHD18 HDHD5 LILRB4 RASA2 SCAF11 KCNN2 LONP2 SMAD5 ACTR3B MEGF8 AMFR MYC MSANTD2 CHIT1
ACVR2B-AS1 RPAP2 KCNA4 ANKRD17 KRTAP5-8 BFAR TSPYL4 MAGEH1 TASOR2 KDM4B TRIM66 SPP1 SLC25A5 PLCL1 CADPS2 RHPN1-AS1 WASF3 GSTM4 ZNF224 SCAF8 THSD7A TMEM248 PRKAR2A SNRPA1 NUDT11
CSPG5 EIPR1 RXYLT1 ZNF133 L3MBTL1 LINC00115 ZMYND11 PDE3B VAV3 ARHGAP44 TRIM44 TSPOAP1 PLCH1 CCL18 ELOB SLC4A4 NOS1AP AGPAT5 MCM3AP-AS1 RNFT1 ZKSCAN7 TMF1 CPEB1 ZNF74 SLC25A37
DGUOK UQCRC2 KRIT1 TNPO2 DENND2D TSFM ALKBH1 NUBPL PSD3 GATAD1 AGAP1 GNG5 PUM1 TRMT11 ZNF12 PLSCR4 LRIF1 DCSTAMP MAP2K1 PCLAF TNS1 SH3BGRL OPHN1 BTN2A2 KAT6A
WDR45B PTAFR DUSP4 SNAPC1 RMND1 CHTOP RPL39 CFAP74 UCHL1 SEC61G PSMD11 NELFCD ZNF493 PRMT2 ZNF692 ACVR2B TUBGCP4 MAK SQOR DCP1A RAB11FIP3 UBE2E3 ADGRA3 ZBTB16 RSRC2
UBXN7 CASD1 PUS7 CEP43 CDH22 GSPT2 PRPF38B PIGB SNAPC3 MLLT10 ZNF135 MTCL2 TAS2R1 EIF3I UBE3C NPEPPS MFSD6 WHR1 SETD5 METTL25B LRP8 ZNF43 SLC35E1 AKR1A1 HK2
LYRM2 SLBP POLG ZNF85 SLC35E3 ASXL2 REPS1 CDK20 IQCK ZNF277 RBMS1 DPP6 KRT10 PCDHGB5 SLC25A40 LAMTOR5 ATRX C1RL TMC6 PTER FANCI NEIL1 EIF6 MEFV RFPL3
PILRB KCNK1 LRRC14 SLC29A1 METTL8 PROZ ADSS2 DPY19L2P2 PDLIM4 MARCHF7 RPS17 AGR2 ZZZ3 DSG2 NMB TMEM135 KIF14 NETO2 VTI1B MCF2L FDX1 PTPRO RNF186 SEMA6A SIRAL2
ZNF93 IRS2 UEVLD SUCLG2 MAGI1 RASA4 GNL3 PRR5L BEX1 IFFO1 CCNC RPGRIP1L NUMB AK5
